AKT1 KNOCKOUT MOUSE GSE39699 SAMPLE 1976
Mus musculus, KEA3, kinase perturbations GEO library

Content: genes that change after a single kinase is perturbed (GEO study)

Genes (260):
Mmp1a, B230104C14Rik, Prl3d2, Kcnj12, Ifnk, Ssxb2, A730018C14Rik, Gm15688, Ddit3, Sertad4, Or4c120, Hsd3b6, Itga10, Jsrp1, Phyhip, Vit, Ppp1r3b, Nat8f5, Hells, Enox1, 9430047G12Rik, Myl7, BC089491, C130024J02Rik, Tnfsf11,
Aqp8, Elfn1, Mcpt8, Chrna5, A330035P11Rik, Lcn3, AF366264, Cdr1os, Pcdha4, Sult2a3, Mixl1, Mup5, Oprd1, Cfd, Or2p2, Or10g9, Manf, Cyp2b10, Oog1, Arrdc2, Tmem72, Gfpt1, 2210411G17Rik, A130072N09Rik, Or2a52,
Sult5a1, Cyp2b23, Tns4, Colq, 6030422H21Rik, Chac1, Ttc9b, Jph3, Neurod6, Elovl3, Or5p55, Pla2g10, Asb5, Slitrk4, Snph, Hspa5, Tsc22d3, Pof1b, Atcay, C730002L08Rik, Or9s27, Elk1, Slc6a19os, Dmrta2, Upk3b,
Mettl4-ps1, Cry1, Cd70, Semg1, Herpud1, Serpinb1a, D430041D05Rik, Ptprh, 5031410I06Rik, Kif18b, Ppp1r36, Il1r1, Krtap13, Tbx19, Mmp25, Msln, Cimip2a, Tmem247, A430110C17Rik, BC023202, Capn11, Tigd5, Entpd7, Or1n1, Mt2,
4930565N06Rik, Kap, Scn2a, D330005C11Rik, 1110035E04Rik, Fbn2, Mpp4, Btnl10, Atg13, C730036E19Rik, Togaram2, Gm11412, Or7a40, Cmtm2b, Hyou1, Ip6k2, Or4p20, Piga, Gpbar1, Aire, Igf2bp3, Aqp5, Cabp1, Mt1, Orm3,
Or7g20, Tasl2, Sel1l2, Or7g33, Omd, Igfbp6, Or7e173, Hamp2, Tff3, Derl3, Sptlc3, Dnajb9, Mvd, Phkg1, Reg1, Prl8a6, D130076A03Rik, Dipk1c, Bcl2l15, Or2at4, Fam107a, Clec2h, Usp17le, Or4c124, Gpr6,
1700022A21Rik, 4930522O17Rik, A330093E20Rik, 5730403I07Rik, Npbwr1, Creld2, Trpc6, Sult2a7, Nupr2, Cdkn1a, Tead4, Adgrf2, A830092H15Rik, Mrgprb5, Sptssb, Adra2c, Ptgds, Ptgfr, Raet1a, Orc1, Npas1, Syvn1, 9130227L01Rik, Gsta2, Or4e1,
2900064F13Rik, Ca1, Gck, LOC102640932, Coq8a, Mia, Mtss2, B130016D09Rik, Atp6v0d2, Phlda1, Asxl3, Cacna2d4, 2900056L01Rik, Gm5134, Vasn, Neurod1, Slc18a3, Upp2, Pde6h, Ssxb1, Ager, Sult1e1, Igkv4-57-1, Il17c, Or6c5c,
Noxred1, Ankrd63, Or1e31, Cyp7a1, 2610206C17Rik, D18ERTD232E, D430022A14Rik, Cyp26a1, Sult1d1, Trgv1, Zcchc18, Spred3, AI839979, Or5d39, Or52h7, Gm19522, Vwa5b1, E130006D01Rik, T2, Ddit4, 4930500G05Rik, Crabp1, Or7a42, Or52n5, Ankdd1b,
Sp2, A230101C19Rik, Or9s15, Pde6c, Brsk2, Ca9, Lefty2, Sprr1b, Or4p21, 2810474C18Rik, Rassf9, LOC269472, Catsperg1, E030003E18Rik, Rgs16, Hsd3b5, Lmtk3, Sult2a5, Vmn1r83, Tlx2, Adam11, Sult2a6, Zfp239, Rgs13, Trp53inp1,
9530013L04Rik, AI848285, Ccnb1ip1, Defb41, Rnf207, Or9g4, Guca1a, Or2r11, Sdf2l1, Ace2
